# Dorzolamide (hydrochloride)_NCI-H2030

Organism: Homo sapiens
Source: Harmonizome dataset Tahoe Therapeutics Tahoe 100M Perturbation Atlas
Set type: drug perturbation
Association: gene-drug perturbation associations by differential expression of gene following drug perturbation
Measurement: gene expression by RNA-seq

Dorzolamide (hydrochloride) perturbation in NCI-H2030 cell line (Tahoe Therapeutics)

Increased expression (100):
- RPL4 (ribosomal protein L4)
- RPS12 (ribosomal protein S12)
- RPS2 (ribosomal protein S2)
- MT2A (metallothionein 2A)
- RPL36 (ribosomal protein L36)
- PTMA (prothymosin alpha)
- RPS3 (ribosomal protein S3)
- FTH1 (ferritin heavy chain 1)
- RPL18 (ribosomal protein L18)
- NQO1 (NAD(P)H quinone dehydrogenase 1)
- RPL37A (ribosomal protein L37a)
- HSP90AA1 (heat shock protein 90 alpha family class A member 1)
- RPS17 (ribosomal protein S17)
- RPS18 (ribosomal protein S18)
- RPL17-C18orf32 (RPL17-C18orf32 readthrough)
- TOP2A (DNA topoisomerase II alpha)
- BHLHE40 (basic helix-loop-helix family member e40)
- EGR1 (early growth response 1)
- PABPN1 (poly(A) binding protein nuclear 1)
- RPS19 (ribosomal protein S19)
- PPP1R15A (protein phosphatase 1 regulatory subunit 15A)
- HSP90AB1 (heat shock protein 90 alpha family class B member 1)
- HNRNPA1 (heterogeneous nuclear ribonucleoprotein A1)
- RPL23 (ribosomal protein L23)
- UBE2C (ubiquitin conjugating enzyme E2 C)
- HDGF (heparin binding growth factor)
- RPL26 (ribosomal protein L26)
- FTL (ferritin light chain)
- PRRC2A (proline rich coiled-coil 2A)
- RPL9 (ribosomal protein L9)
- RPS15A (ribosomal protein S15a)
- DLGAP5 (DLG associated protein 5)
- RPL13A (ribosomal protein L13a)
- ATP5F1E (ATP synthase F1 subunit epsilon)
- TMSB10 (thymosin beta 10)
- TPM3 (tropomyosin 3)
- SHC1 (SHC adaptor protein 1)
- BRD2 (bromodomain containing 2)
- RPL27 (ribosomal protein L27)
- EEF2 (eukaryotic translation elongation factor 2)
- RPS27 (ribosomal protein S27)
- RPL37 (ribosomal protein L37)
- HNRNPDL (heterogeneous nuclear ribonucleoprotein D like)
- SET (SET nuclear proto-oncogene)
- HMGB2 (high mobility group box 2)
- PFN1 (profilin 1)
- PER1 (period circadian regulator 1)
- RPL12 (ribosomal protein L12)
- SPAG5 (sperm associated antigen 5)
- HGS (hepatocyte growth factor-regulated tyrosine kinase substrate)
- ANP32E (acidic nuclear phosphoprotein 32 family member E)
- UBE2S (ubiquitin conjugating enzyme E2 S)
- HSPA8 (heat shock protein family A (Hsp70) member 8)
- DDIT4 (DNA damage inducible transcript 4)
- RANBP1 (RAN binding protein 1)
- RPL35 (ribosomal protein L35)
- GPX4 (glutathione peroxidase 4)
- KIF2C (kinesin family member 2C)
- BUB1 (BUB1 mitotic checkpoint serine/threonine kinase)
- PNN (pinin, desmosome associated protein)
- HMGN2 (high mobility group nucleosomal binding domain 2)
- ROMO1 (reactive oxygen species modulator 1)
- ATF4 (activating transcription factor 4)
- NUMA1 (nuclear mitotic apparatus protein 1)
- ARL6IP1 (ARL6 interacting reticulophagy regulator 1)
- PTMS (parathymosin)
- KIF18B (kinesin family member 18B)
- NUTF2 (nuclear transport factor 2)
- PRC1 (protein regulator of cytokinesis 1)
- PFDN2 (prefoldin subunit 2)
- NUSAP1 (nucleolar and spindle associated protein 1)
- UQCRB (ubiquinol-cytochrome c reductase binding protein)
- GANAB (glucosidase II alpha subunit)
- PELP1 (proline, glutamate and leucine rich protein 1)
- DHFR (dihydrofolate reductase)
- LENG8 (leukocyte receptor cluster member 8)
- NFE2L1 (NFE2 like bZIP transcription factor 1)
- SNX32 (sorting nexin 32)
- SSRP1 (structure specific recognition protein 1)
- KIF20A (kinesin family member 20A)
- MKI67 (marker of proliferation Ki-67)
- PTTG1 (PTTG1 regulator of sister chromatid separation, securin)
- MRPL51 (mitochondrial ribosomal protein L51)
- PPP3CA (protein phosphatase 3 catalytic subunit alpha)
- CCL5 (C-C motif chemokine ligand 5)
- RPL3 (ribosomal protein L3)
- CENPE (centromere protein E)
- CNTROB (centrobin, centriole duplication and spindle assembly protein)
- NFKBIA (NFKB inhibitor alpha)
- KIFC1 (kinesin family member C1)
- HLA-A (major histocompatibility complex, class I, A)
- CBX3 (chromobox 3)
- SRRM2 (serine/arginine repetitive matrix 2)
- YBX1 (Y-box binding protein 1)
- PPRC1 (PPARG related coactivator 1)
- ARHGDIA (Rho GDP dissociation inhibitor alpha)
- SF3A1 (splicing factor 3a subunit 1)
- YWHAG (tyrosine 3-monooxygenase/tryptophan 5-monooxygenase activation protein gamma)
- RPL5 (ribosomal protein L5)
- CKAP2 (cytoskeleton associated protein 2)

Decreased expression (100):
- GAPDH (glyceraldehyde-3-phosphate dehydrogenase)
- ROBO2 (roundabout guidance receptor 2)
- PDE4D (phosphodiesterase 4D)
- THSD4 (thrombospondin type 1 domain containing 4)
- GRAMD1B (GRAM domain containing 1B)
- VIM (vimentin)
- PITPNC1 (phosphatidylinositol transfer protein cytoplasmic 1)
- ERO1A (endoplasmic reticulum oxidoreductase 1 alpha)
- PARD3 (par-3 family cell polarity regulator)
- DOCK4 (dedicator of cytokinesis 4)
- TXNRD1 (thioredoxin reductase 1)
- PM20D1 (peptidase M20 domain containing 1)
- PLOD2 (procollagen-lysine,2-oxoglutarate 5-dioxygenase 2)
- HSPA5 (heat shock protein family A (Hsp70) member 5)
- CMIP (c-Maf inducing protein)
- SVIL (supervillin)
- ACTG1 (actin gamma 1)
- DST (dystonin)
- BICC1 (BicC family RNA binding protein 1)
- DYNC1H1 (dynein cytoplasmic 1 heavy chain 1)
- FNDC3B (fibronectin type III domain containing 3B)
- SAMD4A (sterile alpha motif domain containing 4A)
- LDHA (lactate dehydrogenase A)
- MKLN1 (muskelin 1)
- AHNAK (AHNAK nucleoprotein)
- IER3 (immediate early response 3)
- ASPH (aspartate beta-hydroxylase)
- TRIO (trio Rho guanine nucleotide exchange factor)
- ERBIN (erbb2 interacting protein)
- FMNL2 (formin like 2)
- KYNU (kynureninase)
- SIPA1L1 (signal induced proliferation associated 1 like 1)
- RPS4Y1 (ribosomal protein S4 Y-linked 1)
- ASH1L (ASH1 like histone lysine methyltransferase)
- NFAT5 (nuclear factor of activated T cells 5)
- BASP1 (brain abundant membrane attached signal protein 1)
- SRGAP1 (SLIT-ROBO Rho GTPase activating protein 1)
- DOCK5 (dedicator of cytokinesis 5)
- UTRN (utrophin)
- ASAP1 (ArfGAP with SH3 domain, ankyrin repeat and PH domain 1)
- S100A6 (S100 calcium binding protein A6)
- TFPI2 (tissue factor pathway inhibitor 2)
- PTK2 (protein tyrosine kinase 2)
- CAVIN1 (caveolae associated protein 1)
- USP34 (ubiquitin specific peptidase 34)
- EGFR (epidermal growth factor receptor)
- STC1 (stanniocalcin 1)
- NEGR1 (neuronal growth regulator 1)
- EFNA5 (ephrin A5)
- GLIS3 (GLIS family zinc finger 3)
- MAML3 (mastermind like transcriptional coactivator 3)
- ZFAND3 (zinc finger AN1-type containing 3)
- MTHFD1L (methylenetetrahydrofolate dehydrogenase (NADP+ dependent) 1 like)
- RERE (arginine-glutamic acid dipeptide repeats)
- AKAP12 (A-kinase anchoring protein 12)
- PYGL (glycogen phosphorylase L)
- UBASH3B (ubiquitin associated and SH3 domain containing B)
- CSGALNACT1 (chondroitin sulfate N-acetylgalactosaminyltransferase 1)
- ANKRD11 (ankyrin repeat domain 11)
- VPS13B (vacuolar protein sorting 13 homolog B)
- NRG1 (neuregulin 1)
- FAM107B (family with sequence similarity 107 member B)
- ARIH1 (ariadne RBR E3 ubiquitin protein ligase 1)
- SHANK2 (SH3 and multiple ankyrin repeat domains 2)
- MAP3K20 (mitogen-activated protein kinase kinase kinase 20)
- IGF2 (insulin like growth factor 2)
- LPP (LIM domain containing preferred translocation partner in lipoma)
- MYOF (myoferlin)
- APP (amyloid beta precursor protein)
- EHBP1 (EH domain binding protein 1)
- TPT1 (tumor protein, translationally-controlled 1)
- TBC1D8 (TBC1 domain family member 8)
- IGFBP3 (insulin like growth factor binding protein 3)
- MACF1 (microtubule actin crosslinking factor 1)
- FLNB (filamin B)
- HDAC9 (histone deacetylase 9)
- COXFA4L3 (cytochrome c oxidase associated subunit FA4L3)
- YWHAZ (tyrosine 3-monooxygenase/tryptophan 5-monooxygenase activation protein zeta)
- S100A10 (S100 calcium binding protein A10)
- PTPRM (protein tyrosine phosphatase receptor type M)
- NEBL (nebulette)
- NEDD4L (NEDD4 like E3 ubiquitin protein ligase)
- POTEF (POTE ankyrin domain family member F)
- OSMR (oncostatin M receptor)
- CXCL8 (C-X-C motif chemokine ligand 8)
- AK1 (adenylate kinase 1)
- RAB1A (RAB1A, member RAS oncogene family)
- CRIM1 (cysteine rich transmembrane BMP regulator 1)
- EXT1 (exostosin glycosyltransferase 1)
- TPM4 (tropomyosin 4)
- RAD51B (RAD51 paralog B)
- ZBTB20 (zinc finger and BTB domain containing 20)
- CUX1 (cut like homeobox 1)
- ANXA2 (annexin A2)
- ELL2 (elongation factor for RNA polymerase II 2)
- GLG1 (golgi glycoprotein 1)
- GBE1 (1,4-alpha-glucan branching enzyme 1)
- GNB1 (G protein subunit beta 1)
- RASAL2 (RAS protein activator like 2)
- RAB10 (RAB10, member RAS oncogene family)
